Down-regulated Genes In SCA6 iPSCs Vs Control iPSCs GSE85347
Homo sapiens, Enrichr library HDSigDB Human 2021

Study: GSE85347
Set type: gene signatures collected for Huntington's disease research
Resource: https://www.hdinhd.org/

Genes (57):
ABCC6, ADAM19, AJAP1, BMP2, CA8, CAPN13, CASQ1, CCDC192, CCND1, CD52, CDX2, CSPG5, DIO3, DUSP26, FAM90A1, FAM90A10, FAM90A12, FAM90A13, FAM90A14, FAM90A15, FAM90A16, FAM90A17, FAM90A18, FAM90A19, FAM90A20,
FAM90A22, FAM90A23, FAM90A24, FAM90A26, FAM90A27P, FAM90A2P, FAM90A5, FAM90A7, FAM90A8, FAM90A9, GGACT, HAND1, HBA1, HBA2, IL4R, KLK11, MEG3, MEG8, MGAT4C, MORN3, PITX1, PLAUR, RAP1GAP2, SDR39U1, SERPINE2,
SLC27A2, SLC39A8, STON1, STON1-GTF2A1L, TSHZ3, ZCCHC7, ZNF667
